Gene set: ACVR1C
Species: Homo sapiens
Database: Enrichr library LINCS L1000 CRISPR KO Consensus Sigs
Set type: genes differentially expressed after knockdown, knockout, mutation or overexpression of the named gene
Resource: https://maayanlab.cloud/sigcom-lincs/#/Download

Up-regulated or higher (245):
ABCG2 ABHD4 ABLIM1 ACKR3 ACTA2 ADAM10 ADD3 ADIRF AGPS AK4 ALCAM ALDH3B1 ALDH5A1 ANO1 ANXA1 AOC1 AP1S1 APOLD1 AREG ARHGEF6 ASAP2 ATF3 ATP6V1C1 ATP6V1H AUTS2
B3GNT2 BAMBI BCL3 BHLHE41 BIK BTG3 CA4 CARMIL1 CASP2 CAST CCN2 CD59 CD93 CDH1 CDH17 CDKN1A CEACAM6 CEACAM7 CFAP298 CHL1 CIAO2B CLCA4 CLDN10 CLDN7 CLDN8
CLIC5 CLTB CNOT4 COL5A2 COX4I1 CRELD2 CSNK1A1 CXCL1 CXCL2 CXCL8 CYP4B1 DAXX DDX21 DEFB1 DEPP1 DKK1 DNAJB9 DNAJC2 DNAJC6 DOCK9 DOK5 DSG3 DSP DST EBNA1BP2
EDN3 EFHD1 EGR1 EGR3 EIF2S3 EIF3A ELF1 ELL2 EMC2 EMP1 EPCAM ESRP1 ETHE1 EXOC5 F2RL1 F3 FAM107A FAR2 FCGBP FGF1 FIS1 FOXO1 FXR1 FXYD3 GAB2
GABPB1 GBP2 GNA13 GPA33 GPM6B GPRC5A GPX2 GRB7 GSTK1 HCCS HMGCS2 HNRNPL HOXB7 HSP90AA1 HSPA1A HSPD1 HSPH1 ID3 IER5 IFI27 IGF1R IGF2BP2 IMPDH2 ISG20 ITGB4
ITM2C KCNJ2 KLF4 KLF6 KLF9 KLK10 KLK6 KRT13 KRT14 KRT20 KRT6A LAMC2 LAMP3 LCN2 LGALS4 LRRFIP1 MAB21L2 MAFB MAFF MAGEA3 MAGEA6 MAP1LC3B MBD2 MCL1 MECOM
MISP MMD MT1X MTUS1 MUC16 MUC2 MUC5B MVP MYO1B MYOF NAB1 NEBL NFIL3 NFKBIA NOLC1 NOTCH3 NRN1 NT5E NUTF2 OLFM4 OPHN1 OSTF1 OXA1L PABPC3 PDCD4
PFKFB3 PI3 PLAUR PLK1 PMAIP1 PMP2 PODXL PON2 PPA1 PRRG1 PTGES PTP4A1 PTX3 RARRES1 RBBP4 RBM39 RCAN1 REEP5 RELB RGCC RGS4 RGS5 RIPK2 S100A10 S100A14
S100A7 S100A9 S100P SAT1 SCD5 SELENOP SERINC3 SERPINB1 SERPINB5 SIK1 SLC12A2 SLC16A5 SLC26A3 SLC2A3 SLPI SOX9 SPINK1 SPINK4 SPRR1B SPRR3 SPTBN1 SSR3 STC1 STC2 STOM
TCN1 TFRC THBD THBS1 TM4SF1 TM4SF4 TP53I3 TPBG TRIM29 TSPAN3 TXNL1 VWF WDR7 XBP1 ZFP36L2 ZG16 ZMAT3 ZNF165 ZNF395 ZNF423

Down-regulated or lower (243):
ARG2 AR RACGAP1 GATA2 PDE10A TSPYL5 CENPU LRRC40 PTP4A3 SFTPD CD8A ABHD2 LPAR6 GSTT1 IDO1 TMX1 CLGN DENND4B CTNNBIP1 ITGAE BAD MIF APMAP FBXO11 EXT1
MMP7 CNPY3 P4HB PPP1R1A PLAAT1 PLEKHM1 PLAC8 SERPIND1 TNNI2 REEP1 CD300A LGALS1 NFATC3 GLB1L2 SFTPB SPON2 PLIN2 CLEC7A RPS4Y1 APOC1 CDC42EP3 NRGN SMTN CTBP1 CPB1
HS2ST1 CAMKK2 MAOA CTSH GANAB KLK2 OGFOD3 TMEM158 HMGN4 ENO3 ATG4B HAMP FANCL IL10RA CD2 RBP1 EMP3 NKX3-1 IL13RA2 CD40 FHL1 NMU HOPX RDH11 SFTPA2
INSIG1 TMEM123 CEBPA TBL1X POLR2L EFHD2 ADGRG2 SHMT2 SNX10 CCND1 FGL2 KCNN2 SCAF4 TSPAN12 HLA-DQB1 P3H2 NVL NR0B1 LOXL1 ANGEL2 SOAT1 AKR7A3 COG7 CD46 CDK8
CKM EIF1AY EPHX3 PRUNE2 LDOC1 KCND3 SPAG16 CCL5 SOCS1 DPP4 GLS G6PD GNA11 NOTCH2NLA ACTC1 LYZ HPN PPP1R3C COL9A2 LYN ZNF518A MSMB CCR2 MYBL1 ESYT1
PLD3 NPY AMIGO2 ABCB6 MAD2L1 DEGS1 APLP2 INPP5A PCP4 CKB GZMH PDGFC CAMK1 CXCL9 KANK2 NAPA TPSAB1 SH3BGRL TMEM165 PAN2 SERPINF1 GPX3 RNF130 ELOVL6 CRYBG1
FADS2 SDC1 KIF5B CCDC92 CALML5 CLEC10A BCHE HMG20B KLK3 CD36 ALDH4A1 TIMP1 TPSB2 ACTA1 KCTD14 CRYM CPM ACAT2 AKT1 KMO G3BP2 DNAJB14 CADM1 HS3ST1 GSTA4
ZBTB20 ACAD8 EXPH5 RXRA RNF41 IGFBP1 MMP2 PTN ACSL1 STAP2 S100A4 MEIS2 AZGP1 SLC37A4 ALDH1A2 ALOX15B CPVL NUPR1 SLC47A1 DCLK1 ALDH2 LGR4 TGFBI NADK CILP
APOBEC3G GSTM3 GZMB TM7SF2 ARMCX1 SPOCK1 SUCO NPTX2 DSE PAGE4 TGFB1 HLA-DPA1 FLG NPTN SERPINE2 IDH1 ITM2A LMNB2 NEFH DNMT1 RERE RARRES2 AXL LGR5 FCER1A
CXCL11 CACNA2D2 RRAGA KDM5D QPCT KCNS3 PRKCB CCNB2 ABHD17A BNIP3 DNAJA3 AKR7A2 DES HLA-DPB1 PHACTR2 PDLIM3 OTUD3 KCNK3
